# C11orf68

Organism: Homo sapiens
Source: CM4AI KOLF21J CRISPRi Gene Perturbation Atlas, Harmonizome

Up-regulated genes (244):
ABCD2, ABHD16A, ADRA2A, AHCY, AIPL1, ALLC, ANKFY1, ANKRD33, ANKRD53, APLNR, APOA2, AQP6, ARL14EPL, ARMCX5-GPRASP2, ASB15, ATF5, AZGP1, BBX, BHLHE40, BMX, BSX, BUB1, C11orf16, C9, CA3,
CABP4, CACUL1, CAMK1G, CAPN14, CBLL1, CBS, CCDC116, CCDC141, CCDC198, CCNT1, CCR3, CCR4, CCR8, CHRFAM7A, CHRM1, CHRM4, CLDN9, CLEC5A, CLPB, CLRN2, CNGB1, COL6A1, CPB1, CXCL1, CYP4A11,
DAW1, DEFB131B, DGCR6, DND1, DNTT, DUXB, EDN1, EDN3, EGR3, ELF3, ELOF1, ELOVL2, EMP1, EPX, ERVW-1, FABP7, FAM135B, FAM20B, FGR, FYRD1, GCLC, GCSAM, GCSAML, GML, GOLGA6C,
GOLGA6L4, GOLGA8N, GP1BB, GPC5, GPR151, GPR22, GRAP2, GRIN1, GTF2H3, H2BC3, H4C15, HEATR9, HECA, HES2, HHEX, HRH1, HS3ST6, HS6ST3, HSD17B8, HTD2, ICA1, IDI2, IL10RA, IL21, IL27,
IL2RB, IL31RA, IL7, IRF3, IRX4, JAML, KCNT1, KIAA1755, KLHL6, KLLN, KNOP1, KRIT1, KRT86, KY, LRRC56, LRTM2, LRTM3, LY6K, MAP3K7CL, MROH2A, MRPL46, MYADML2, MYBPC1, MYH8, NIBAN3,
NMUR1, NPPC, NUSAP1, NUTM2A, NYAP2, ODAPH, OR13G1, OR14A2, OR1N2, OR2A25, OR9Q1, OSR2, PADI1, PATE4, PCBP2, PCDHA8, PCDHB6, PCDHGB2, PDZRN4, PFN4, PHB2, PHOX2A, PIK3R1, PMS2, POLM,
POPDC2, PPEF2, PROX2, PRR29, PRRC1, PRSS12, PSORS1C2, PTGDR, PTPN1, PTPN7, RAB3GAP2, REN, RGPD3, RGS12, RIPOR1, RPA4, RPL11, RPP40, RRAGD, RSBN1, RSPO1, RSPO3, RTBDN, RUVBL1, RXFP4,
RXYLT1, SCNN1G, SEC31A, SELPLG, SGMS2, SHCBP1L, SIX6, SLC10A5, SLC17A6, SLC34A3, SLC4A1, SLC5A1, SLC5A11, SLC6A13, SLC6A18, SLC6A2, SLC6A4, SLC9A4, SMIM14, SMLR1, SMPX, SNX14, SPACDR, SPAG16, SPDYE8,
SPINT3, SPMIP11, SPRR1B, STKLD1, SUB1, SUN5, TAF7L, TAS2R13, TBC1D10B, TBC1D14, TCHH, TCN1, TEX11, TIE1, TM4SF1, TMA7, TMED9, TMEM45B, TMEM63B, TMOD4, TMPRSS13, TMPRSS6, TPBGL, TRAF5, TRIM29,
TSPAN1, TTC9, TTLL2, UBP1, VCX3B, VIL1, VTN, WFDC8, WNT3A, XCL2, ZC3H4, ZIC2, ZKSCAN2, ZNF135, ZNF490, ZNF593OS, ZNF705A, ZPLD1, ZSWIM5
